Organism: Homo sapiens
Source: Harmonizome dataset Tahoe Therapeutics Tahoe 100M Perturbation Atlas
Set type: drug perturbation
Association: gene-drug perturbation associations by differential expression of gene following drug perturbation
Measurement: gene expression by RNA-seq

Increased expression (100):
- MT2A (metallothionein 2A)
- HSPA5 (heat shock protein family A (Hsp70) member 5)
- RACK1 (receptor for activated C kinase 1)
- HSPA8 (heat shock protein family A (Hsp70) member 8)
- BHLHE40 (basic helix-loop-helix family member e40)
- NPM1 (nucleophosmin 1)
- TOP2A (DNA topoisomerase II alpha)
- YBX1 (Y-box binding protein 1)
- RPS4X (ribosomal protein S4 X-linked)
- CTNNB1 (catenin beta 1)
- RPS8 (ribosomal protein S8)
- RPS3 (ribosomal protein S3)
- RPL23 (ribosomal protein L23)
- TPT1 (tumor protein, translationally-controlled 1)
- CALR (calreticulin)
- SET (SET nuclear proto-oncogene)
- KRT18 (keratin 18)
- RPLP1 (ribosomal protein lateral stalk subunit P1)
- CALM2 (calmodulin 2)
- NACA (nascent polypeptide associated complex subunit alpha)
- HSP90AA1 (heat shock protein 90 alpha family class A member 1)
- DDIT4 (DNA damage inducible transcript 4)
- CAPN2 (calpain 2)
- RPS12 (ribosomal protein S12)
- G0S2 (G0/G1 switch 2)
- RPS19 (ribosomal protein S19)
- RPS17 (ribosomal protein S17)
- MKI67 (marker of proliferation Ki-67)
- FTL (ferritin light chain)
- BIRC3 (baculoviral IAP repeat containing 3)
- RPL17-C18orf32 (RPL17-C18orf32 readthrough)
- RPS2 (ribosomal protein S2)
- RPL12 (ribosomal protein L12)
- PRKDC (protein kinase, DNA-activated, catalytic subunit)
- ERRFI1 (ERBB receptor feedback inhibitor 1)
- S100A10 (S100 calcium binding protein A10)
- ELF3 (E74 like ETS transcription factor 3)
- DSPP (dentin sialophosphoprotein)
- HNRNPA2B1 (heterogeneous nuclear ribonucleoprotein A2/B1)
- CXCL3 (C-X-C motif chemokine ligand 3)
- RPL5 (ribosomal protein L5)
- PEG10 (paternally expressed 10)
- YWHAG (tyrosine 3-monooxygenase/tryptophan 5-monooxygenase activation protein gamma)
- RPS29 (ribosomal protein S29)
- RPL37A (ribosomal protein L37a)
- RPL8 (ribosomal protein L8)
- EEF2 (eukaryotic translation elongation factor 2)
- STEAP4 (STEAP4 metalloreductase)
- RPL37 (ribosomal protein L37)
- HMGB2 (high mobility group box 2)
- RPL11 (ribosomal protein L11)
- HSP90AB1 (heat shock protein 90 alpha family class B member 1)
- HIF1A (hypoxia inducible factor 1 subunit alpha)
- PABPC1 (poly(A) binding protein cytoplasmic 1)
- TMED2 (transmembrane p24 trafficking protein 2)
- EEF1A1 (eukaryotic translation elongation factor 1 alpha 1)
- NFKBIA (NFKB inhibitor alpha)
- RPS27 (ribosomal protein S27)
- ANXA1 (annexin A1)
- GADD45B (growth arrest and DNA damage inducible beta)
- RPLP2 (ribosomal protein lateral stalk subunit P2)
- CXCL8 (C-X-C motif chemokine ligand 8)
- UCHL1 (ubiquitin C-terminal hydrolase L1)
- LAMC2 (laminin subunit gamma 2)
- PSMA7 (proteasome 20S subunit alpha 7)
- ARRDC3 (arrestin domain containing 3)
- KLF6 (KLF transcription factor 6)
- HSPD1 (heat shock protein family D (Hsp60) member 1)
- ACTN1 (actinin alpha 1)
- ENO1 (enolase 1)
- CBX3 (chromobox 3)
- RPL18 (ribosomal protein L18)
- TUBB (tubulin beta class I)
- EIF4H (eukaryotic translation initiation factor 4H)
- CCT5 (chaperonin containing TCP1 subunit 5)
- RPL36 (ribosomal protein L36)
- EIF1 (eukaryotic translation initiation factor 1)
- HMGB1 (high mobility group box 1)
- SRP14 (signal recognition particle 14)
- EIF3A (eukaryotic translation initiation factor 3 subunit A)
- SSB (small RNA binding exonuclease protection factor La)
- SQSTM1 (sequestosome 1)
- COX6C (cytochrome c oxidase subunit 6C)
- NEDD8 (NEDD8 ubiquitin like modifier)
- NAP1L1 (nucleosome assembly protein 1 like 1)
- RPLP0 (ribosomal protein lateral stalk subunit P0)
- RPS14 (ribosomal protein S14)
- DNAJC5 (DnaJ heat shock protein family (Hsp40) member C5)
- RPL26 (ribosomal protein L26)
- ACSL3 (acyl-CoA synthetase long chain family member 3)
- GPX4 (glutathione peroxidase 4)
- HNRNPA3 (heterogeneous nuclear ribonucleoprotein A3)
- UQCRB (ubiquinol-cytochrome c reductase binding protein)
- LDHB (lactate dehydrogenase B)
- EFNA1 (ephrin A1)
- DEK (DEK proto-oncogene)
- RPL23A (ribosomal protein L23a)
- NME2 (NME/NM23 nucleoside diphosphate kinase 2)
- PSMD2 (proteasome 26S subunit ubiquitin receptor, non-ATPase 2)
- SUB1 (SUB1 regulator of transcription)

Decreased expression (100):
FNDC3B, TRIO, GRB10, TSC22D2, SAMD4A, MYO6, LIMCH1, ERBIN, POTEF, ITGA2, LMO7, GPRC5A, LPP, ACTG1, ITCH, DSCAM, NPEPPS, GOLGA4, STRN3, CD2AP, COPA, ARID4B, KDM5B, MBOAT2, KMT2E,
SMURF1, PTK2, ASPH, RBPJ, ADAM9, ZSWIM6, RCOR1, KMT2C, UBE2H, FAM3C, NDRG1, P4HA1, RALGPS2, GBE1, DYRK1A, SETD5, EFNA5, DTNA, JMJD1C, RAB11FIP1, IGFBP3, EXT1, FHIP1A, FBXO32, RBM39,
PDLIM5, ZFAND3, FAM13A, GFPT1, RICTOR, SMURF2, F3, WASF2, MARCHF6, SEC31A, CD109, PGK1, SLMAP, TMEM165, TMF1, AKAP13, ACBD3, UBR5, IGF2BP2, AP3B1, CNOT2, CTNNA1, PICALM, ABL2, TMSB10,
PLOD2, SPAG9, RNF145, SEC23A, FUT8, ZNF207, TMEM263, KDM2A, BBX, ERO1A, ABCA1, PTPN12, RAB1A, MXD1, CTBP2, NIPBL, AFF1, DLG1, RBM25, HELZ, SEC24D, INPP4B, KDM6A, PPARD, MCU

Gene set: Econazole_NCI-H2347
Econazole perturbation in NCI-H2347 cell line (Tahoe Therapeutics)
